MRGPRF knockdown 96h PC3
Homo sapiens, Enrichr library L1000 Kinase and GPCR Perturbations

Set type: genes differentially expressed after knockdown, knockout, mutation or overexpression of the named gene
Resource: https://clue.io/

Up-regulated or higher (300):
AAK1, AAMP, ABCA4, ABCC5, ABHD8, ABRAXAS2, ACAN, ACOX3, ACR, ACSBG1, ACTR2, ALOX12B, AMPH, APBA3, APOE, ARHGEF3, ARHGEF4, ARMH3, ARNT, ARVCF, ATP10A, ATP1A3, B9D2, BAMBI, BAZ1B,
BBX, BCAN, BRAF, BRD4, BRF1, BTNL2, BTRC, C11orf16, C1RL, C22orf31, CA5A, CALCOCO1, CBARP, CBLB, CCDC9, CCNG1, CDH15, CDKN1A, CDS1, CHTOP, CLPX, CLTB, COL10A1, COL11A1, COX10,
CRB1, CROCCP3, CSNK1A1, CSNK1G1, CSPG5, CSPP1, CTNS, CXCR5, CYTH4, DAO, DAXX, DCAF4, DDIT4, DHDDS, DNAAF11, DNAJB12, DOCK3, DRD2, DRD4, DUOX2, DUSP22, DUSP4, DUX4L8, EDN1, EIF4H,
ELOVL5, ENTPD3, ENTPD4, EPN1, EPN2, ESR2, ESS2, EXTL1, FA2H, FBXL18, FKBP8, FMNL1, FOXO3, FURIN, G3BP1, GABRD, GHRH, GMEB2, GMPPA, GNL1, GNRH2, GPR27, GPR6, GRIN1, GRK1,
GRK2, GRM3, GRP, GUCY2F, H1-1, H2AC13, HEMK1, HERC2P3, HERC3, HIGD2A, HMOX1, HSP90AA1, HTR1A, IER3, IGHA1, IL18BP, KANSL3, KAZN, KCNJ9, KCNMB2, KCNQ2, KCTD7, KIF13A, KIF17, KIR2DL4,
KLHL24, KLK11, KMT2D, KRT34, KRT38, LDLRAD4, LINC00115, LOC100505870, LOC440792, LOC730227, LRRC37A3, MAP7D1, MARCO, MASP2, MAST1, MAST2, MAU2, MAX, MC1R, MED28, MEGF6, MEIS3P1, MINDY3, MTMR9, MYBPC3,
MYC, MYL7, N4BP1, NBR2, NCLN, NCOA3, NCR2, NECTIN1, NENF, NFATC4, NINJ1, NLRP1, NOCT, NOVA2, NPDC1, NPPB, NR2E1, NSG1, NXPH4, NYX, OPRL1, OR1G1, OSBPL7, PABPC3, PCDHA3,
PDE6A, PDGFA, PINK1, PIP4K2B, PKN2, PLA2G15, PLCE1, PLLP, PNMA2, POLG, POU2F2, PRDM16, PRKAG2, PRLH, PRR5, PVT1, R3HDM1, R3HDM2, RABGGTB, RAC1, RAE1, RALGDS, RAP1GAP, RARA, RASGRP2,
RBM41, RELB, RFX1, RHBDF1, RIOK3, RIPK1, RNF126P1, RNF25, RNF31, RNF40, RPL13, RPL13P5, RPL14, RPS9, RSPH6A, RSRP1, RUNX1, RUNX2, SBNO2, SCAND2P, SCN1A, SGPL1, SH3BP5, SH3PXD2A, SIAH1,
SIK3, SIPA1, SIRT4, SLC11A2, SLC15A2, SLC16A8, SLC24A2, SLC26A1, SLC35F6, SLC38A3, SLC38A7, SLC6A9, SLC8B1, SLC9A1, SNAI1, SNRPB2, SNX13, SOX13, SPMAP2, SPTBN5, SSUH2, ST6GALNAC2, STAB2, TADA3, TAOK2,
TCERG1, TCF12, TEX13A, THRAP3, TINAGL1, TMEM143, TMEM164, TMEM53, TMEM87A, TMPRSS6, TNFSF14, TNNT2, TOM1L2, TRADD, TRIM25, TRIOBP, TRMT1, TRPV5, TSHZ2, TSPAN13, TSSC4, TTLL5, TTPAL, TUBA4B, TUBB1,
TUBGCP2, UBE2A, UBE3A, UBXN1, UNC5B, VPS35, WARS2, WASF3, WDR45B, WDR55, WNT7A, WWP2, XPO6, YKT6, YTHDC1, ZBTB17, ZC3H15, ZER1, ZFYVE21, ZNF224, ZNF304, ZNF335, ZNF562, ZNF839, ZSCAN18

Down-regulated or lower (300):
AAAS, ABCF3, ACAP2, ADAM2, ADAMTS20, ADAMTS7, ADARB1, AHCYL1, AIRIM, AKIRIN2-AS1, ALG13, ALK, AMPD2, ANKRD46, ANKS1B, AP4S1, APOO, APPBP2, ARHGAP11A, ARMCX2, ASB9, ASF1B, ATF6, BARX2, BCL7B,
BIRC5, BLVRA, BLZF1, C1orf35, C5orf15, CAMKMT, CAPN11, CAPN5, CAPN7, CARTPT, CATR1, CCDC106, CCDC33, CCNB1, CCNB2, CD207, CDC45, CDK1, CDK10, CDK13, CDK4, CENPE, CENPM, CFAP68, CHAF1A,
CHM, CKM, CLDN6, COG4, COLEC10, COQ8B, CPLX2, CPSF6, CRYGA, CSTF1, CT62, CTSL, CYLC1, DAP, DCK, DDI2, DEGS1, DELE1, DGCR6L, DHFR, DHODH, DHX30, DMP1, DNAJB6, ENOPH1,
EPM2A, ERCC6L, ETFB, EXOC6B, FBXL6, FBXO22, FHL2, FOXD2, FSCN3, GABRP, GAGE1, GALK2, GALNT8, GCAT, GFRA3, GIGYF2, GINS3, GNAT1, GNPDA1, GP5, GPR85, GPX5, GRIK2, GSTCD, GTF2A2,
GTF2F2, H4C4, HBBP1, HDAC3, HIF1AN, HNRNPA3P1, HNRNPUL2, HOXA2, HPN, HTR2C, ICE2, IFNA10, INSL4, ITGB5, KCNE1, KDELR1, KIDINS220, KIF2C, KLF1, KPNA2, KPNA3, KRT32, LBR, LCMT2, LCP2,
LDHB, LIG1, LIN7A, LINC00588, LINC01963, LNPEP, LOC81691, LRP10, LRP8, LRRC14, LSM3, LSM7, MAN1A2, MAP2K6, MCM10, METTL2B, MIEF1, MORC1, MPHOSPH9, MRPS16, MRTO4, MSH6, MTERF1, MTF1, MTMR6,
MTOR, MYH2, MYO19, MYO3A, NEIL3, NFYB, NIPA2, NIPSNAP1, NKAPD1, NLGN1, NPHP1, NRTN, NUBPL, NUDT18, NUDT6, NUDT7, NUP88, OBI1, OGFOD2, OPA1, OR2H2, P2RX6, P2RY4, PAFAH1B1, PAICS,
PARP1, PAX3, PAX4, PBRM1, PCDH11Y, PCDHA10, PCNA, PCNX4, PDE6B, PF4V1, PGAP6, PGP, PGRMC1, PHKB, PIK3R4, PITX2, PLOD2, PMS2P3, POLR2I, PPIA, PPIAL4A, PPP2R2D, PPP2R5A, PRDM9, PRPF31,
PRRC2A, PRUNE1, PSMC1, PSMC2, PSMD3, PTCD3, PTPN22, RAD51AP1, RAD51D, RAD54L, RAD54L2, RAI1, RBL1, RCC1L, RIC3, RIOK2, ROPN1B, RPA1, RPL21, RPL23, RPS6, RPS6KA6, SAGE1, SAP130, SAXO6,
SCAPER, SCARA3, SCLY, SDHB, SERPINB10, SGCB, SIGLEC6, SKIC3, SLC25A17, SLC28A2, SLC35E2B, SLC4A8, SLC5A4, SLC66A1, SLC8A1, SMAD4, SMARCA5, SMARCE1, SMC4, SMG6, SMIM2, SMIM8, SNPH, SNRNP35, SNTB2,
SNX16, SOCS2, SPACA1, SPHK2, STAU2, STOML2, SUPT16H, TADA2A, TCTN1, TDRD3, TERF1, TGS1, TIMELESS, TIMM22, TIMM44, TMEM184C, TMEM242, TMEM97, TNFSF11, TNIP3, TOMM70, TRPC7, TSFM, TSHR, TSPAN4,
TTC33, TXNRD1, UBA3, UBR4, USH2A, VPS28, VWA8, WDHD1, WDR41, WSCD1, XRCC1, ZBTB14, ZFAND5, ZFP64, ZNF135, ZNF174, ZNF208, ZNF221, ZNF282, ZNF318, ZNF35, ZNF440, ZNF45, ZNF767P, ZWINT
